# benzocaine

Organism: Homo sapiens
Source: DSigDB
Evidence: expression signature from Connectivity Map microarrays

Up in MCF7 cells (1):
ZNF652

Down in PC3 cells (73):
- RC3H2 (ring finger and CCCH-type domains 2)
- SCG5 (secretogranin V)
- SPAST (spastin)
- HOXA1 (homeobox A1)
- TWF1 (twinfilin actin binding protein 1)
- ACOX3 (acyl-CoA oxidase 3, pristanoyl)
- VDAC3 (voltage dependent anion channel 3)
- EFEMP1 (EGF-like fibulin extracellular matrix protein 1)
- EIF5B (eukaryotic translation initiation factor 5B)
- EEF1E1 (eukaryotic translation elongation factor 1 epsilon 1)
- RAB2A (RAB2A, member RAS oncogene family)
- SCAMP1 (secretory carrier membrane protein 1)
- HDGFL3 (HDGF like 3)
- QKI (QKI, KH domain containing RNA binding)
- ZNF112 (zinc finger protein 112)
- URI1 (URI1 prefoldin like chaperone)
- BICD2 (BICD cargo adaptor 2)
- ADPRM (ADP-ribose/CDP-alcohol diphosphatase, manganese dependent)
- GNS (glucosamine (N-acetyl)-6-sulfatase)
- ATP13A3 (ATPase 13A3)
- DYNC1I1 (dynein cytoplasmic 1 intermediate chain 1)
- MEF2A (myocyte enhancer factor 2A)
- MYCBP (MYC binding protein)
- DCTN5 (dynactin subunit 5)
- MAGEH1 (MAGE family member H1)
- SSX2IP (SSX family member 2 interacting protein)
- CEP76 (centrosomal protein 76)
- BLVRA (biliverdin reductase A)
- ETNK1 (ethanolamine kinase 1)
- TRMO (tRNA methyltransferase O)
- HDDC2 (HD domain containing 2)
- MEX3D (mex-3 RNA binding family member D)
- NEBL (nebulette)
- RAB23 (RAB23, member RAS oncogene family)
- GRSF1 (G-rich RNA sequence binding factor 1)
- CREBZF (CREB/ATF bZIP transcription factor)
- U2SURP (U2 snRNP associated SURP domain containing)
- RPLP2 (ribosomal protein lateral stalk subunit P2)
- DNAJC6 (DnaJ heat shock protein family (Hsp40) member C6)
- RHEB (Ras homolog, mTORC1 binding)
- PCLO (piccolo presynaptic cytomatrix protein)
- FNIP1 (folliculin interacting protein 1)
- PICALM (phosphatidylinositol binding clathrin assembly protein)
- RAPGEF6 (Rap guanine nucleotide exchange factor 6)
- PPP3R1 (protein phosphatase 3 regulatory subunit B, alpha)
- SCRN3 (secernin 3)
- TCF3 (transcription factor 3)
- BMP2K (BMP2 inducible kinase)
- SIDT2 (SID1 transmembrane family member 2)
- CYP1B1 (cytochrome P450 family 1 subfamily B member 1)
- ATP6V0E1 (ATPase H+ transporting V0 subunit e1)
- ISL1 (ISL LIM homeobox 1)
- ENO1 (enolase 1)
- PTBP3 (polypyrimidine tract binding protein 3)
- MRPS12 (mitochondrial ribosomal protein S12)
- ERAP1 (endoplasmic reticulum aminopeptidase 1)
- NMT2 (N-myristoyltransferase 2)
- MTMR9 (myotubularin related protein 9)
- FBXO11 (F-box protein 11)
- ERCC8 (ERCC excision repair 8, CSA ubiquitin ligase complex subunit)
- TNFAIP8 (TNF alpha induced protein 8)
- RMND5B (required for meiotic nuclear division 5 homolog B)
- SATB2 (SATB homeobox 2)
- TSFM (Ts translation elongation factor, mitochondrial)
- ELOVL6 (ELOVL fatty acid elongase 6)
- NUCKS1 (nuclear casein kinase and cyclin dependent kinase substrate 1)
- IL33R (interleukin 33 receptor)
- SLC4A7 (solute carrier family 4 member 7)
- GJA9-MYCBP (GJA9-MYCBP readthrough)
- NBEA (neurobeachin)
- ANOS1 (anosmin 1)
- NCKAP1 (NCK associated protein 1)
- IL1B (interleukin 1 beta)

Up in PC3 cells (46):
- ABCC6 (ATP binding cassette subfamily C member 6)
- ACOXL (acyl-CoA oxidase like)
- ADCY8 (adenylate cyclase 8)
- ADRB1 (adrenoceptor beta 1)
- AGRN (agrin)
- ALPP (alkaline phosphatase, placental)
- ARHGDIA (Rho GDP dissociation inhibitor alpha)
- BMP8A (bone morphogenetic protein 8a)
- CALR (calreticulin)
- CD84 (CD84 molecule)
- CNOT3 (CCR4-NOT transcription complex subunit 3)
- COL4A3 (collagen type IV alpha 3 chain)
- DSPP (dentin sialophosphoprotein)
- EEF1A2 (eukaryotic translation elongation factor 1 alpha 2)
- FCAR (Fc alpha receptor)
- FGF8 (fibroblast growth factor 8)
- GABRA3 (gamma-aminobutyric acid type A receptor subunit alpha3)
- IGFBP4 (insulin like growth factor binding protein 4)
- IL1R1 (interleukin 1 receptor type 1)
- IL3 (interleukin 3)
- KMT2D (lysine methyltransferase 2D)
- LARP1 (La ribonucleoprotein 1, translational regulator)
- LILRB5 (leukocyte immunoglobulin like receptor B5)
- LILRP2 (leukocyte immunoglobulin-like receptor pseudogene 2)
- LIN7A (lin-7 cell polarity scaffold A)
- LOC100294145
- MAP1A (microtubule associated protein 1A)
- MELTF (melanotransferrin)
- MYH4 (myosin heavy chain 4)
- NHERF2 (NHERF family PDZ scaffold protein 2)
- PADI4 (peptidyl arginine deiminase 4)
- PHLDA1 (pleckstrin homology like domain family A member 1)
- PKM (pyruvate kinase M1/2)
- POU6F2 (POU class 6 homeobox 2)
- PPDPF (pancreatic progenitor cell differentiation and proliferation factor)
- PTGER3 (prostaglandin E receptor 3)
- RARA (retinoic acid receptor alpha)
- RBPMS (RNA binding protein, mRNA processing factor)
- SPRR2B (small proline rich protein 2B)
- SVEP1 (sushi, von Willebrand factor type A, EGF and pentraxin domain containing 1)
- THPO (thrombopoietin)
- TJP3 (tight junction protein 3)
- TNP1 (transition protein 1)
- TSSK2 (testis specific serine kinase 2)
- YWHAE (tyrosine 3-monooxygenase/tryptophan 5-monooxygenase activation protein epsilon)
- ZYX (zyxin)
